Organism: Homo sapiens
Source: Enrichr library LINCS L1000 Chem Pert
Set type: genes differentially expressed after treatment with a drug or compound
Resource: https://clue.io/

Up-regulated or higher (68):
AASS, ALDOB, AMZ2, ANGPT2, APEH, APOBEC3A, ARHGAP12, ATP11B, ATXN7L1, BRAP, BTF3P11, C5, CA12, CCDC22, CCL25, CDHR1, CEP76, CNMD, CNTN1, CRTAP, CSTF2, CYP1A2, DIAPH1, DMAC2, DYNC1LI2,
EDN1, EED, ENSA, ENTPD6, ERLIN1, EZH1, F13B, FRS3, GAS2, HSP90B1, HSPH1, ICAM3, KDM3A, KNL1, LAMB4, LOXL1, MAP2K2, MNAT1, NCR3, NFX1, NR0B1, NR0B2, ORC1, OXA1L, PGAM1,
PKP3, PLXDC1, PLXNA1, POLD4, PTK2B, PTMA, RPS6KB1, SLC22A1, SLC30A10, SLC3A2, SNHG20, SPPL2B, SYNGR3, TFPI, TLE6, YJU2, ZNF821, ZNF862

Down-regulated or lower (76):
- DUSP3 (dual specificity phosphatase 3)
- B4GALT7 (beta-1,4-galactosyltransferase 7)
- CCDC33 (coiled-coil domain containing 33)
- ADAP1 (ArfGAP with dual PH domains 1)
- CRK (CRK proto-oncogene, adaptor protein)
- ENPP1 (ectonucleotide pyrophosphatase/phosphodiesterase 1)
- TFEB (transcription factor EB)
- KLHL22 (kelch like family member 22)
- ATG3 (autophagy related 3)
- ERBB2 (erb-b2 receptor tyrosine kinase 2)
- NRTN (neurturin)
- CDC14B (cell division cycle 14B)
- CDK16 (cyclin dependent kinase 16)
- C2CD2 (C2 calcium dependent domain containing 2)
- FERMT2 (FERM domain containing kindlin 2)
- SKIC2 (SKI2 subunit of superkiller complex)
- NRF1 (nuclear respiratory factor 1)
- PDIA5 (protein disulfide isomerase family A member 5)
- BMP3 (bone morphogenetic protein 3)
- ZNHIT6 (zinc finger HIT-type containing 6)
- ZNHIT2 (zinc finger HIT-type containing 2)
- TMEM230 (transmembrane protein 230)
- ABCA5 (ATP binding cassette subfamily A member 5)
- ATP2B1 (ATPase plasma membrane Ca2+ transporting 1)
- BLCAP (BLCAP apoptosis inducing factor)
- ALOX5AP (arachidonate 5-lipoxygenase activating protein)
- ZNF79 (zinc finger protein 79)
- CCDC40 (coiled-coil domain 40 molecular ruler complex subunit)
- ITGB4 (integrin subunit beta 4)
- EHMT1 (euchromatic histone lysine methyltransferase 1)
- NPR2 (natriuretic peptide receptor 2)
- GAR1 (GAR1 ribonucleoprotein)
- AMELY (amelogenin Y-linked)
- CADM4 (cell adhesion molecule 4)
- COPS8 (COP9 signalosome subunit 8)
- CACNB2 (calcium voltage-gated channel auxiliary subunit beta 2)
- BRD3OS (BRD3 opposite strand)
- BMP2 (bone morphogenetic protein 2)
- CCL5 (C-C motif chemokine ligand 5)
- IGFBP1 (insulin like growth factor binding protein 1)
- XBP1 (X-box binding protein 1)
- SEC22B (SEC22 homolog B, vesicle trafficking protein)
- COPS7B (COP9 signalosome subunit 7B)
- SYNRG (synergin gamma)
- ADCK2 (aarF domain containing kinase 2)
- ZNF783 (zinc finger protein 783)
- IPO13 (importin 13)
- SMYD3 (SET and MYND domain containing 3)
- OGDH (oxoglutarate dehydrogenase)
- SPAG7 (sperm associated antigen 7)
- ZSCAN12 (zinc finger and SCAN domain containing 12)
- FCER2 (Fc epsilon receptor II)
- ABCD3 (ATP binding cassette subfamily D member 3)
- GM2A (ganglioside GM2 activator)
- EYA2 (EYA transcriptional coactivator and phosphatase 2)
- BNIP3 (BCL2 interacting protein 3)
- CALM1 (calmodulin 1)
- EFCAB11 (EF-hand calcium binding domain 11)
- EPAS1 (endothelial PAS domain protein 1)
- EIF1AX (eukaryotic translation initiation factor 1A X-linked)
- NRSN2 (neurensin 2)
- HLA-DRA (major histocompatibility complex, class II, DR alpha)
- ABCA6 (ATP binding cassette subfamily A member 6)
- CALU (calumenin)
- NPHP4 (nephrocystin 4)
- BZW1 (basic leucine zipper and W2 domains 1)
- FBXO11 (F-box protein 11)
- PFKL (phosphofructokinase, liver type)
- ATP6V1C1 (ATPase H+ transporting V1 subunit C1)
- PTGDS (prostaglandin D2 synthase)
- ATF4 (activating transcription factor 4)
- DCP1A (decapping mRNA 1A)
- BCL2L10 (BCL2 like 10)
- RPAIN (RPA interacting protein)
- APMAP (adipocyte plasma membrane associated protein)
- CD164 (CD164 molecule)

Gene set: CPC002 HCC515 6H-jlk 6-10.0
